# Cell-essential genes and growth restrictive genes in spheroid growth conditions compared to mono-layer growth conditions in NCI-H2009, 3D spheroid growth

Organism: Homo sapiens
Source: BioGRID ORCS
Library: Bassik Human CRISPR Knockout Library (CRISPRn, knockout, Cas9)
Format: Pool, positive and negative selection
Genes scored: 19960
Analysis: Phenotype scores based on log2 fold enrichments
Hit criterion: Score.1 (T-score) < -2.5 OR Score.1 (T-score) > 3.0
Study: Han K (2020), PMID 32238925

The authors identified genes with differential effects in 3D growth conditions by normalizing 3D phenotypes against the corresponding 2D phenotypes (3D/2D).|KO of genes with a positive T-score results in increased proliferation, suggesting the gene normally acts in a growth restrictive manner. KO of genes with a negative score results in decreased proliferation, suggesting the gene normally acts in a cell-essential manner

Hits (491):
NFRKB SPPL3 ANKRD52 PAXIP1 TFPT RAF1 FITM2 PDXK WDR1 C6orf62 ZNF217 RPL6 TLE3 SLC5A3 FBXO11 PTGES3 TRAF3 LDB1 KLF6 PLEC SOS1 NR2C2AP SLC7A5 SAMHD1 MCL1
METTL5 NKX2-1 DAZAP1 TADA2B NIBAN2 SP3 PEX26 INPP5A DNAJB11 RNF139 ZMPSTE24 MERTK INTS15 CNPY2 INO80 NBPF11 STAG2 KCTD10 INTS10 RIC8A KLF5 RPS8 ID1 RREB1 TBC1D5
UFC1 PITX2 RANBP9 CDKN2AIP PPIAL4G PRPF6 KMT2B PHF23 DHX9 GDE1 NPIPA1 DDHD2 TGIF1 ANP32B DCP2 PIM3 AHNAK S100A16 S100A10 MAPK1 TRAF2 BCAP31 SCRIB ZMYND8 AMBRA1
RP11-322L20.1 TFAP4 GMEB1 DDX23 HES1 SLC2A1 NAMPT DPM3 NMNAT1 CNOT9 GAB1 RAB11B UXS1 GOLGA6L1 BCL2L1 LRIG1 XRN1 RNGTT SMAD4 PHIP NPIPA8 DERL1 IPO8 FRS2 IPPK
MPI ALDH18A1 PEX5 RP11-542C16.2 ELF3 ACOX1 TYRO3 SLC16A3 PNPLA2 SACK1H PEX6 RPL12 RNF31 CDCA8 DDX17 CWC22 RPL11 RNF43 PRMT6 BRAF KAT6A P2RY2 PEX10 UFL1 IPO5
GAR1 OR5H2 WDR20 DPF2 BAG6 KDM1A MARCHF5 HDLBP IPMK MAD2L2 LARP7 ZBTB24 BCL6 PRDX1 KLF7 SRCAP GAS6 IKZF2 PPCDC MED25 CCNE1 SEPHS2 INTS6 WDR26 RPSA2
CNIH1 SAMD4B RAB25 ARID1A MAFG DDX6 E2F2 TCFL5 PSEN1 WDR77 PTPRQ CERS2 ZNF687 GRHL2 ESPL1 OR10J4 JUN SPOP TPM3 DDHD1 ACTR8 MTR RPL21 SNAI1 DNAJC13
RPL9 ZNF343 VPS26A USP15 UBA5 HSCB PKIA DNAJC8 NEDD8 VAPA XKR7 DCAF1 NFKBIA MAU2 MTOR ITPK1 CCS PDCD6 HAUS8 PAK2 MLF2 PHF8 DMBX1 GJA8 PRC1
YME1L1 TUBE1 DHX29 LRFN4 GNG2 ADAM10 EDC4 DNAJA4 ZSCAN23 PCBP1 ZNF638 TPM2 ALG3 ADAP1 RPS4X TP53BP2 PEX16 RABGAP1 AGO2 SIRT7 ROMO1 LRIF1 ACR ANO8 ARF6
PEX14 SRSF11 KCTD16 SMNDC1 ZNF292 PAGR1 NBPF12 CSRNP3 SEC23IP ACIN1 CHD8 SET H1-2 MARCKS KANSL1L FPGS ELP1 ANAPC10 NUDT4 OLA1 FMO1 HSPE1 SS18 MAP3K6 ELP5
RP11-272B17.2 CREBBP SERPINB6 MEMO1 XYLT2 LPCAT1 ADCY9 EEIG1 HS2ST1 DCP1A THEM4 PFDN5 S100A1 CCT8 SUGT1 APEX2 BGLAP GSKIP TRIM6 AFF1 ATF7 UFSP2 PPCS MTSS2 ATP6V1C2
DYRK1A PMM2 TLE1 HPSE RPAP1 MOCS3 BTBD19 KRT18 RRP1 RASL12 GNPNAT1 NDUFS8 MRPL22 SPNS1 CMC1 TMEM161B RAC1 RBL1 SOX4 GTPBP8 MYO19 CSK ST14 SMIM20 ANKRD11
CPNE8 TOP1MT ROCK2 PTDSS1 SGTA FMC1-LUC7L2 GTF2H5 SRSF5 AEBP2 DPH2 PEDS1 PRKAR1A GPAA1 HDAC3 AGPAT1 TCF3 RBPJ MRGBP NDUFA6 PAX9 PLAA DNAJC24 ANAPC7 RPL36A-HNRNPH2 NDUFS5
PIP4K2A SOD1 TSC1 COQ7 METTL15 ATP5MJ RP11-219B4.5 EIF3K AIP MTRF1 CYFIP1 MRPS33 PSMD12 DMAC1 ETV6 FOXA1 CUL5 TAF15 INPP5K ZNF668 ATP5F1C TBC1D7 OXSM PIGM AHR
ACSL3 NPRL2 NDUFAF7 ZBTB10 CCNF PTPN1 COX6C NPEPPS HMGXB3 ARNT TCERG1 TMEM126A RP11-159G9.5 NDUFA8 PSPC1 SLC25A19 SOCS3 REXO2 TRUB1 NDUFC1 PIGN COA4 RALGAPB RP11-1407O15.2 MYH9
ACLY DPP9 PIGL CNOT10 FOXRED1 ACACA PIGB ZNF800 CTNND1 PRR12 SELENOI ATPAF2 NDUFB5 NOA1 CTNNA1 JUND GNPAT SLC25A51 HSD17B12 PIGX GTPBP10 MTFMT ROCK1 SIPA1L1 DUSP6
CNOT1 KLF3 JARID2 MCAT LIMS1 CHCHD1 DLAT NDUFAF8 COXFA4 SFPQ RAB2A RP11-234B24.6 PIGF MTIF3 HTT SPRED2 COQ8B PIGS COX5B PIGA PSMD3 YWHAE PIGU NDUFA9 SLC30A9
CMTR2 PIGO GGNBP2 CRKL FAR1 PALS1 CHP1 MESD MRPL41 NPC1 CARM1 NDUFAF6 LATS1 NUBPL RPUSD3 HACD2 SIPA1L3 ATE1 GRSF1 TNS3 DMAC2 TECR NDUFS7 TLN1 TSC2
ITGB1 MECR VGLL4 COX18 RTN4IP1 TMEM11 FASTKD4 NONO PPP4R3B INPPL1 MTRF1L SOX2 IRF2BP2 NDUFA1 SLC25A1 ITGA3 TM9SF3 ERRFI1 PDHA1 PTPN14 URGCP-MRPS24 NF2 TAOK1 ECSIT KMT2C
EPC2 PDCD10 GTPBP6 ILK PITRM1 AJUBA MDH2 LZTR1 CS MAP4K3 CTNNB1 PDHB NF1 CAB39 CDH1 FRYL

Cells: NCI-H2009 (Lung Cancer Cell Line)
Setup: Timecourse, 21 Days, 3D spheroid growth
Phenotype: cell proliferation
